Organism: Homo sapiens
Source: Harmonizome dataset LINCS L1000 CMAP CRISPR Knockout Consensus Signatures
Set type: gene perturbation
Association: gene-gene associations by differential expression of gene A following perturbation of gene B
Measurement: gene expression by L1000 assay

Increased expression (250):
AQP3, SCGB2A1, SCGB2A2, COG7, GNAS, SCGB1D2, KYNU, HSPA1A, FABP4, APOD, AZGP1, AKR1C2, SYBU, IFI27, ATF3, CXCL14, DNAJC12, CYP4B1, SLC39A8, MX1, MAP7, CES1, PLAAT3, IRS2, KLF6,
AKR1C1, LCP1, ANXA1, NVL, NPIPB3, WDR7, POLR3E, ABCA8, CD36, SLPI, ECM1, PCSK5, HSPB8, TBC1D8, CSAD, MSX1, RET, PBX3, S100A8, MATN2, SPRED2, AKAP9, SORBS1, MAFB, GALNT6,
SULT1A1, PROM1, TFPI2, GUSB, REEP1, TGFBR3, ADIPOQ, HMOX1, TNFSF10, GUSBP3, ADH1B, RETREG1, CDC20, G0S2, ADCY9, ZDHHC11, HEATR1, NRCAM, SCUBE2, SCPEP1, RIGI, PLIN2, NBEA, HSPA6, AMACR,
EGFL6, NOLC1, COQ8A, AGTR1, PPL, DCLK1, DIO1, PPFIBP1, RTN4, HNRNPA1, CRABP2, NUDT9, PKD1P1, MSMB, RREB1, SERPINB2, TARBP1, GPM6B, TUBB2B, ASPN, RBMS1, LAMA2, STK10, SELENOP, MYO1B,
CELSR1, ALDH3A2, CEACAM5, HSPA5, DNMT3A, LRP4, ESR1, SLC38A2, FHL1, VLDLR, DDX11, SERPINA5, CST1, TWIST1, ALDH1A1, IFIT1, CRIP1, MEOX2, MPPED2, NUDC, MSLN, NINL, FN1, CAPN2, SEMA3G,
RABEP2, RND3, FILIP1L, NID1, TPPP3, MGLL, COLEC12, FRMD4B, NOP56, C3, ATP1A2, ACTA1, GAL, WBP4, PLXDC1, THBS4, KRT14, SEZ6L2, C5AR1, LRRFIP1, KLF11, POLR2D, CSRP2, ATP8B1, CDIPT,
SLC2A10, CPM, TNNC1, RGS16, OAS3, CLEC11A, BRD2, ST3GAL6, TIMP1, KLHL24, EXPH5, IGF1R, PDGFRL, EIF6, TTC39A, KLF9, DPT, TENT5A, PLIN1, PCOLCE, ST6GAL1, ADAR, PDZD2, NCOA2, PRR11,
SNCA, BAG3, ZNF83, NELL2, FLII, SLC18A1, MKNK2, COBL, ACKR3, TACC2, UCP2, ECM2, MTUS1, MCL1, CTSC, FLRT3, ZFAND5, PCK1, HSP90AB1, C2CD2, PPIG, TTN, SYT1, PDGFD, IER5,
BAZ2B, VPS37B, ITSN1, NPIPA1, ZNF160, SMC1A, SAT1, TAP1, EFNA1, ABAT, ACACB, OAS1, INSR, EGR1, NFATC2IP, CTBP1, TPBG, SYNE3, CFB, CXADR, PEX11A, MT1X, GUCY1A1, DUSP10, USP36,
CCT2, ELANE, RUNX1T1, CASP10, AUP1, DCHS1, UBFD1, EHD3, TUBA1A, ZNF611, PFKFB3, XIC, FBXL12, BTG1, FOXJ3, NBPF10, GOLGA8H, PAPSS2, ERVMER34-1, NCOR1, SRGAP3, RAP1GAP2, ABLIM1, OLFML3, KLF4

Decreased expression (248):
TIMM9, MAMLD1, COPS7A, PFKL, VCAM1, FGFR3, PTK2, CAPZA2, CXCL13, MAD2L1, RELB, SPINT2, RGS10, RPS4Y1, XPO7, OLFM4, ZBTB18, ENPP2, TMEM158, C1QA, RBM3, RPA3, NUDT11, CD48, FST,
TPI1, EVI2A, AK4, SELENOW, ABCC4, DSE, SCRG1, TMEM14B, NDUFB5, GPX2, PLS3, LGALS4, PSPH, ENO2, AKR1B10, REG1A, CLCA1, COMMD8, CHST2, TSPAN6, LY96, TSPAN4, SDC4, JCHAIN, DACT1,
KYAT3, TESC, TMEM106B, GSTO1, ZNF226, TNIK, NPM3, TSPAN5, MGAM, SEC23A, TNC, C1QB, CD59, GLS, NTS, ENC1, CCDC85B, BTBD1, RBX1, EREG, CDC42EP3, UBE2E3, DEFA5, SKIC8, ODC1,
AP5M1, LST1, CXCL9, CCNB2, EIF1AY, SNAP25, MICAL2, CXCL5, MXRA7, ASNS, CHI3L2, SERPINE2, NSMF, PHLDA2, MMP12, CKAP2, FIS1, UBE2S, PTGDS, MDFIC, MRPS12, CCDC92, NOTCH1, CCL4, GALNT1,
CDKN3, ADO, SLC7A1, PFN2, IGFBP2, SELENOF, IL2RB, TM4SF4, PPA2, RPS17, VBP1, PRDX4, RSL24D1, DLGAP5, CPOX, SUMO3, PPP2R3C, SPAG4, ACTB, PBK, SMCO4, KRT19, TRAPPC2L, POU2AF1, INSIG1,
UBE2M, SLC30A9, COMP, SLC25A14, CCL20, IDH2, CLEC10A, CHMP6, MRPL12, PKM, CCL18, SCD, CXCL2, PPP1R3C, CTSE, TMEM38B, TPSAB1, COXFA4, EXOSC4, BEX1, CRISPLD2, DDAH1, ST3GAL5, AGRN, LOXL1,
MET, APOBEC3G, CNIH1, CRYL1, CDK1, ARF5, BCAT2, COL6A2, COQ2, RPL29, SDHAF3, LOXL2, THAP12, THOC7, MCTS1, EPS8, FUCA1, MGAT2, REG3A, ICAM2, CLIP3, SCARA3, OGFOD3, TTC3, COX7B,
PDCD10, COL18A1, IGFBP1, ITGB3BP, MCUB, SRGN, CNN2, MRPS16, PPP3CB, LTBP2, SH3GLB2, MLF2, SNX7, PDSS1, SGMS1, FABP7, UBE2N, RAMP1, STK39, RPL36, ACO1, RANBP1, WTAP, COMMD3, DCXR,
CSF2RB, ALG5, DCK, TSPAN8, BCL2A1, MARCHF3, TXNDC9, RWDD2B, ARHGAP22, CPA3, GNG10, REG1B, BMI1, IPO5, CCL19, ARPP19, SLC35A3, POLB, BEX3, ECI2, ACSL4, P4HA1, ADAMDEC1, ZDHHC4, NDUFB6,
CLEC7A, NDP, POLE2, GNG11, PHB2, GNG4, NUSAP1, TMEM168, UBE2E1, MRPS7, NINJ2, FXYD2, LSM2, TMEM165, RPS5, ITGAE, ELOVL6, COPS4, CEL, HLA-DOB, MRPS33, TMX1, CEMIP

Gene set: PRMT2
protein arginine methyltransferase 2.  (NCBI Entrez Gene Database, 3275)
Link: https://ncbi.nlm.nih.gov/gene/3275
